Organism: Homo sapiens
Source: Enrichr library LINCS L1000 Chem Pert
Set type: genes differentially expressed after treatment with a drug or compound
Resource: https://clue.io/

Up-regulated or higher (60):
- ALDH3A2 (aldehyde dehydrogenase 3 family member A2)
- CBLL1 (Cbl proto-oncogene like 1)
- GREM2 (gremlin 2, DAN family BMP antagonist)
- UBQLN2 (ubiquilin 2)
- HIGD2A (HIG1 hypoxia inducible domain family member 2A)
- EDA (ectodysplasin A)
- PTK2B (protein tyrosine kinase 2 beta)
- GPER1 (G protein-coupled estrogen receptor 1)
- CAPN10 (calpain 10)
- TCP10L (t-complex 10 like)
- AAK1 (AP2 associated kinase 1)
- ID4 (inhibitor of DNA binding 4)
- TM4SF1 (transmembrane 4 L six family member 1)
- LSM14A (LSM14A mRNA processing body assembly factor)
- HNRNPA3 (heterogeneous nuclear ribonucleoprotein A3)
- PSMA7 (proteasome 20S subunit alpha 7)
- TRIM13 (tripartite motif containing 13)
- CEP72 (centrosomal protein 72)
- GM2A (ganglioside GM2 activator)
- CCL25 (C-C motif chemokine ligand 25)
- KLK8 (kallikrein related peptidase 8)
- FPGS (folylpolyglutamate synthase)
- JUN (Jun proto-oncogene, AP-1 transcription factor subunit)
- COL4A3 (collagen type IV alpha 3 chain)
- ALDH2 (aldehyde dehydrogenase 2 family member)
- GGA2 (golgi associated, gamma adaptin ear containing, ARF binding protein 2)
- PTMA (prothymosin alpha)
- MARS1 (methionyl-tRNA synthetase 1)
- C11orf71 (chromosome 11 open reading frame 71)
- CACNG5 (calcium voltage-gated channel auxiliary subunit gamma 5)
- PMEPA1 (prostate transmembrane protein, androgen induced 1)
- CASP6 (caspase 6)
- CALD1 (caldesmon 1)
- STK10 (serine/threonine kinase 10)
- QKI (QKI, KH domain containing RNA binding)
- WNT6 (Wnt family member 6)
- ZNF821 (zinc finger protein 821)
- FOXF1 (forkhead box F1)
- CCNH (cyclin H)
- SOX2 (SRY-box transcription factor 2)
- GZMA (granzyme A)
- PTPN22 (protein tyrosine phosphatase non-receptor type 22)
- TBC1D31 (TBC1 domain family member 31)
- POU5F1P4 (POU class 5 homeobox 1 pseudogene 4)
- PPP1R17 (protein phosphatase 1 regulatory subunit 17)
- PLPBP (pyridoxal phosphate binding protein)
- ST8SIA3 (ST8 alpha-N-acetyl-neuraminide alpha-2,8-sialyltransferase 3)
- COL1A1 (collagen type I alpha 1 chain)
- MBNL1 (muscleblind like splicing regulator 1)
- TLCD3A (TLC domain containing 3A)
- LRBA (LPS responsive beige-like anchor protein)
- SRSF11 (serine and arginine rich splicing factor 11)
- CCDC59 (coiled-coil domain containing 59)
- GRIN2A (glutamate ionotropic receptor NMDA type subunit 2A)
- IRS4 (insulin receptor substrate 4)
- HIGD1B (HIG1 hypoxia inducible domain family member 1B)
- DBP (D-box binding PAR bZIP transcription factor)
- PRCP (prolylcarboxypeptidase)
- AMDHD2 (amidohydrolase domain containing 2)
- FRZB (frizzled related protein)

Down-regulated or lower (93):
- COCH (cochlin)
- AURKA (aurora kinase A)
- BGN (biglycan)
- PLXNA1 (plexin A1)
- RIMS2 (regulating synaptic membrane exocytosis 2)
- PKLR (pyruvate kinase L/R)
- AKR1B1 (aldo-keto reductase family 1 member B)
- WNT7A (Wnt family member 7A)
- IDH3A (isocitrate dehydrogenase (NAD(+)) 3 catalytic subunit alpha)
- ALOX5AP (arachidonate 5-lipoxygenase activating protein)
- IFNA2 (interferon alpha 2)
- PDGFA (platelet derived growth factor subunit A)
- RPA1 (replication protein A1)
- FCER2 (Fc epsilon receptor II)
- RNASEH2A (ribonuclease H2 subunit A)
- CACNA1I (calcium voltage-gated channel subunit alpha1 I)
- MROH9 (maestro heat like repeat family member 9)
- KCND3 (potassium voltage-gated channel subfamily D member 3)
- CLN3 (CLN3 lysosomal/endosomal transmembrane protein, battenin)
- HADH (hydroxyacyl-CoA dehydrogenase)
- GAS2 (growth arrest specific 2)
- LINC01565 (long independently transcribed non-coding RNA 1565)
- C19orf53 (chromosome 19 open reading frame 53)
- ARHGAP25 (Rho GTPase activating protein 25)
- PFKL (phosphofructokinase, liver type)
- EPHA7 (EPH receptor A7)
- EBAG9 (estrogen receptor binding site associated antigen 9)
- DNAH9 (dynein axonemal heavy chain 9)
- DNASE1L1 (deoxyribonuclease 1 like 1)
- JMJD7 (jumonji domain containing 7)
- B3GALT1 (beta-1,3-galactosyltransferase 1)
- CD86 (CD86 molecule)
- ADRA1A (adrenoceptor alpha 1A)
- BCAP29 (B cell receptor associated protein 29)
- CA5BP1 (carbonic anhydrase 5B pseudogene 1)
- ACYP2 (acylphosphatase 2)
- NPEPL1 (aminopeptidase like 1)
- TNK2 (tyrosine kinase non receptor 2)
- SOX11 (SRY-box transcription factor 11)
- RASA1 (RAS p21 protein activator 1)
- MYO1F (myosin IF)
- FKBP4 (FKBP prolyl isomerase 4)
- NQO2 (N-ribosyldihydronicotinamide:quinone dehydrogenase 2)
- ADAM17 (ADAM metallopeptidase domain 17)
- HOXA11 (homeobox A11)
- WSB2 (WD repeat and SOCS box containing 2)
- EED (embryonic ectoderm development)
- COPZ1 (coat protein complex I subunit zeta 1)
- AIMP2 (aminoacyl tRNA synthetase complex interacting multifunctional protein 2)
- CACTIN (cactin, spliceosome C complex subunit)
- RBCK1 (RANBP2-type and C3HC4-type zinc finger containing 1)
- GOSR1 (golgi SNAP receptor complex member 1)
- ACAD8 (acyl-CoA dehydrogenase family member 8)
- HEMK1 (HemK methyltransferase 1, mitochondrial release factors N(5)-glutamine)
- REEP4 (receptor accessory protein 4)
- AK2 (adenylate kinase 2)
- CLN5 (CLN5 lysosomal BMP synthase)
- PRX (periaxin)
- HLA-DMA (major histocompatibility complex, class II, DM alpha)
- HADHA (hydroxyacyl-CoA dehydrogenase trifunctional multienzyme complex subunit alpha)
- ANKRA2 (ankyrin repeat family A member 2)
- RPL18 (ribosomal protein L18)
- CHPF2 (chondroitin polymerizing factor 2)
- ASGR1 (asialoglycoprotein receptor 1)
- CRB1 (crumbs cell polarity complex component 1)
- FAM50A (family with sequence similarity 50 member A)
- APOA1 (apolipoprotein A1)
- HEBP1 (heme binding protein 1)
- FKBP1A (FKBP prolyl isomerase 1A)
- SPPL2B (signal peptide peptidase like 2B)
- SERPINB13 (serpin family B member 13)
- CD8A (CD8 subunit alpha)
- CCL19 (C-C motif chemokine ligand 19)
- AKT3 (AKT serine/threonine kinase 3)
- CPNE3 (copine 3)
- CYP2A7 (cytochrome P450 family 2 subfamily A member 7)
- P2RY14 (purinergic receptor P2Y14)
- SH3BP5 (SH3 domain binding protein 5)
- METTL4 (methyltransferase 4, N6-adenosine)
- PPP1R14B (protein phosphatase 1 regulatory inhibitor subunit 14B)
- KRT8P12 (keratin 8 pseudogene 12)
- ATOX1 (antioxidant 1 copper chaperone)
- ARHGAP35 (Rho GTPase activating protein 35)
- ADI1 (acireductone dioxygenase 1)
- NFIB (nuclear factor I B)
- AQP1 (aquaporin 1 (Colton blood group))
- CASKIN2 (CASK interacting protein 2)
- ALDH9A1 (aldehyde dehydrogenase 9 family member A1)
- RPAP1 (RNA polymerase II associated protein 1)
- PRL (prolactin)
- RREB1 (ras responsive element binding protein 1)
- SPINK2 (serine peptidase inhibitor Kazal type 2)
- AHNAK (AHNAK nucleoprotein)

Set: CPC014 HCC515 6H-BRD-K40175214-10.0
